Gene list: CPC006 A549 24H-cot-10b-44.4
Species: Homo sapiens
Database: Enrichr library LINCS L1000 Chem Pert
Set type: genes differentially expressed after treatment with a drug or compound
Resource: https://clue.io/

Up-regulated or higher (68):
- GABARAPL1 (GABA type A receptor associated protein like 1)
- CYLD (CYLD lysine 63 deubiquitinase)
- CNOT4 (CCR4-NOT transcription complex subunit 4)
- SH3BP5 (SH3 domain binding protein 5)
- ACTG1 (actin gamma 1)
- AP2S1 (adaptor related protein complex 2 subunit sigma 1)
- DDX28 (DEAD-box helicase 28)
- APOE (apolipoprotein E)
- TOMM70 (translocase of outer mitochondrial membrane 70)
- LOXL1 (lysyl oxidase like 1)
- DPT (dermatopontin)
- CAV2 (caveolin 2)
- CRTAP (cartilage associated protein)
- TRIM13 (tripartite motif containing 13)
- ZRSR2 (zinc finger CCCH-type, RNA binding motif and serine/arginine rich 2)
- CCND3 (cyclin D3)
- APBB1 (amyloid beta precursor protein binding family B member 1)
- PGRMC1 (progesterone receptor membrane component 1)
- TCERG1 (transcription elongation regulator 1)
- CNPPD1 (cyclin Pas1/PHO80 domain containing 1)
- CEP83 (centrosomal protein 83)
- ASRGL1 (asparaginase and isoaspartyl peptidase 1)
- FOXC2 (forkhead box C2)
- ZYX (zyxin)
- ACTR1A (actin related protein 1A)
- AKR1B1 (aldo-keto reductase family 1 member B)
- HECW1 (HECT, C2 and WW domain containing E3 ubiquitin protein ligase 1)
- RAP1GAP (RAP1 GTPase activating protein)
- WASHC3 (WASH complex subunit 3)
- HLTF (helicase like transcription factor)
- ARL4A (ARF like GTPase 4A)
- NOP14-AS1 (NOP14 antisense RNA 1)
- GUCY1B1 (guanylate cyclase 1 soluble subunit beta 1)
- ZNF93 (zinc finger protein 93)
- YKT6 (YKT6 vesicular SNARE protein)
- DDIT4 (DNA damage inducible transcript 4)
- CFLAR (CASP8 and FADD like apoptosis regulator)
- ZSCAN12 (zinc finger and SCAN domain containing 12)
- CEP76 (centrosomal protein 76)
- HLF (HLF transcription factor, PAR bZIP family member)
- JPT2 (Jupiter microtubule associated homolog 2)
- CYP51A1 (cytochrome P450 family 51 subfamily A member 1)
- RFC2 (replication factor C subunit 2)
- UBE2C (ubiquitin conjugating enzyme E2 C)
- ATXN10 (ataxin 10)
- ELOVL6 (ELOVL fatty acid elongase 6)
- CDH3 (cadherin 3)
- KLF3-AS1 (KLF3 antisense RNA 1)
- COL1A1 (collagen type I alpha 1 chain)
- PTK2B (protein tyrosine kinase 2 beta)
- CCDC106 (coiled-coil domain containing 106)
- E2F2 (E2F transcription factor 2)
- HEBP1 (heme binding protein 1)
- ARHGAP28 (Rho GTPase activating protein 28)
- IKBKE (inhibitor of nuclear factor kappa B kinase subunit epsilon)
- ELAVL2 (ELAV like RNA binding protein 2)
- CCDC6 (coiled-coil domain containing 6)
- CBFA2T2 (CBFA2/RUNX1 partner transcriptional co-repressor 2)
- HRC (histidine rich calcium binding protein)
- CYP3A43 (cytochrome P450 family 3 subfamily A member 43)
- CACNA1D (calcium voltage-gated channel subunit alpha1 D)
- ENC1 (ectodermal-neural cortex 1)
- ERG (ETS transcription factor ERG)
- KXD1 (KxDL motif containing 1)
- CYP4A11 (cytochrome P450 family 4 subfamily A member 11)
- SLC27A3 (solute carrier family 27 member 3)
- CRX (cone-rod homeobox)
- UBQLN2 (ubiquilin 2)

Down-regulated or lower (131):
- ITGA2 (integrin subunit alpha 2)
- PAFAH1B3 (platelet activating factor acetylhydrolase 1b catalytic subunit 3)
- CDKL3 (cyclin dependent kinase like 3)
- TRAPPC13 (trafficking protein particle complex subunit 13)
- AGRN (agrin)
- QTMAN (queuosine-tRNA mannosyltransferase)
- HBB (hemoglobin subunit beta)
- TIMM17B (translocase of inner mitochondrial membrane 17B)
- GORASP2 (golgi reassembly stacking protein 2)
- DENR (density regulated re-initiation and release factor)
- GYG2 (glycogenin 2)
- CASP10 (caspase 10)
- ATP5PD (ATP synthase peripheral stalk subunit d)
- GFI1B (growth factor independent 1B transcriptional repressor)
- LSR (lipolysis stimulated lipoprotein receptor)
- PGGHG (protein-glucosylgalactosylhydroxylysine glucosidase)
- HAX1 (HCLS1 associated protein X-1)
- BMAL1 (basic helix-loop-helix ARNT like 1)
- EMX1 (empty spiracles homeobox 1)
- PODNL1 (podocan like 1)
- CALU (calumenin)
- PTPRF (protein tyrosine phosphatase receptor type F)
- CLEC7A (C-type lectin domain containing 7A)
- TFDP1 (transcription factor Dp-1)
- POU3F2 (POU class 3 homeobox 2)
- DPY19L1 (dpy-19 like C-mannosyltransferase 1)
- BAHD1 (bromo adjacent homology domain containing 1)
- APPBP2 (amyloid beta precursor protein binding protein 2)
- CAPNS1 (calpain small subunit 1)
- CACNA1S (calcium voltage-gated channel subunit alpha1 S)
- B3GNT3 (UDP-GlcNAc:betaGal beta-1,3-N-acetylglucosaminyltransferase 3)
- AMPD2 (adenosine monophosphate deaminase 2)
- FMO2 (flavin containing dimethylaniline monoxygenase 2)
- DECR1 (2,4-dienoyl-CoA reductase 1)
- CACNA1I (calcium voltage-gated channel subunit alpha1 I)
- PLEKHJ1 (pleckstrin homology domain containing J1)
- KIR3DX1 (killer cell immunoglobulin like receptor, three Ig domains X1 (pseudogene))
- ATP5MJ (ATP synthase membrane subunit j)
- ACTB (actin beta)
- GNB3 (G protein subunit beta 3)
- DEGS1 (delta 4-desaturase, sphingolipid 1)
- C2CD2 (C2 calcium dependent domain containing 2)
- HIF1AN (hypoxia inducible factor 1 subunit alpha inhibitor)
- EML3 (EMAP like 3)
- GABRA4 (gamma-aminobutyric acid type A receptor subunit alpha4)
- ADAMTS7 (ADAM metallopeptidase with thrombospondin type 1 motif 7)
- DUSP7 (dual specificity phosphatase 7)
- GABRG2 (gamma-aminobutyric acid type A receptor subunit gamma2)
- GNG5 (G protein subunit gamma 5)
- ST3GAL6 (ST3 beta-galactoside alpha-2,3-sialyltransferase 6)
- GPRASP3 (G protein-coupled receptor associated sorting protein family member 3)
- CD164 (CD164 molecule)
- DHX9 (DExH-box helicase 9)
- TAPBPL (TAP binding protein like)
- CD81 (CD81 molecule)
- ADK (adenosine kinase)
- PRY (PTPN13 like Y-linked)
- EGFR (epidermal growth factor receptor)
- ATP2A3 (ATPase sarcoplasmic/endoplasmic reticulum Ca2+ transporting 3)
- EFHD1 (EF-hand domain family member D1)
- GLRX (glutaredoxin)
- STAT5B (signal transducer and activator of transcription 5B)
- FLAD1 (flavin adenine dinucleotide synthetase 1)
- EPM2A (EPM2A glucan phosphatase, laforin)
- KAT7 (lysine acetyltransferase 7)
- ANKRD12 (ankyrin repeat domain 12)
- AKR1C1 (aldo-keto reductase family 1 member C1)
- CLPP (caseinolytic mitochondrial matrix peptidase proteolytic subunit)
- ATP6V1D (ATPase H+ transporting V1 subunit D)
- CES3 (carboxylesterase 3)
- CCL5 (C-C motif chemokine ligand 5)
- BTN3A1 (butyrophilin subfamily 3 member A1)
- CASKIN2 (CASK interacting protein 2)
- DPF2 (double PHD fingers 2)
- ASB1 (ankyrin repeat and SOCS box containing 1)
- ARMH3 (armadillo like helical domain containing 3)
- RBM6 (RNA binding motif protein 6)
- COA1 (cytochrome c oxidase assembly factor 1)
- EFCAB11 (EF-hand calcium binding domain 11)
- ETF1 (eukaryotic translation termination factor 1)
- COCH (cochlin)
- DAXX (death domain associated protein)
- EIF5A (eukaryotic translation initiation factor 5A)
- CACNB1 (calcium voltage-gated channel auxiliary subunit beta 1)
- B4GALT3 (beta-1,4-galactosyltransferase 3)
- ALPL (alkaline phosphatase, biomineralization associated)
- CCL22 (C-C motif chemokine ligand 22)
- TMEM230 (transmembrane protein 230)
- CROCCP3 (CROCC pseudogene 3)
- ADGRB1 (adhesion G protein-coupled receptor B1)
- ATXN7L1 (ataxin 7 like 1)
- ASCL1 (achaete-scute family bHLH transcription factor 1)
- FUBP1 (far upstream element binding protein 1)
- TOR1A (torsin family 1 member A)
- BLOC1S1 (biogenesis of lysosomal organelles complex 1 subunit 1)
- GPATCH3 (G-patch domain containing 3)
- HESX1 (HESX homeobox 1)
- BBIP1 (BBSome interacting protein 1)
- ERG (ETS transcription factor ERG)
- HNRNPH2 (heterogeneous nuclear ribonucleoprotein H2)
- TDRD3 (tudor domain containing 3)
- CLN3 (CLN3 lysosomal/endosomal transmembrane protein, battenin)
- HLA-DRA (major histocompatibility complex, class II, DR alpha)
- ZDHHC6 (zDHHC palmitoyltransferase 6)
- ADCY1 (adenylate cyclase 1)
- CDKN2D (cyclin dependent kinase inhibitor 2D)
- ABCC6 (ATP binding cassette subfamily C member 6)
- ANPEP (alanyl aminopeptidase, membrane)
- ELF1 (E74 like ETS transcription factor 1)
- WASF3 (WASP family member 3)
- EPAS1 (endothelial PAS domain protein 1)
- LBR (lamin B receptor)
- EID1 (EP300 interacting inhibitor of differentiation 1)
- CAPRIN1 (cell cycle associated protein 1)
- DDX54 (DEAD-box helicase 54)
- POP4 (POP4 ribonuclease P/MRP subunit)
- DUSP3 (dual specificity phosphatase 3)
- EP300 (EP300 lysine acetyltransferase)
- CDH8 (cadherin 8)
- CRB1 (crumbs cell polarity complex component 1)
- B3GALT1 (beta-1,3-galactosyltransferase 1)
- CD84 (CD84 molecule)
- AKT1 (AKT serine/threonine kinase 1)
- AJAP1 (adherens junctions associated protein 1)
- KHDRBS3 (KH RNA binding domain containing, signal transduction associated 3)
- FZD2 (frizzled class receptor 2)
- ARHGAP33 (Rho GTPase activating protein 33)
- OXCT1 (3-oxoacid CoA-transferase 1)
- ARTN (artemin)
- BABAM2 (BRISC and BRCA1 A complex member 2)
- LAIR1 (leukocyte associated immunoglobulin like receptor 1)
